Gene set: Elimusertib hydrochloride_SNU-423
Species: Homo sapiens
Database: Harmonizome dataset Tahoe Therapeutics Tahoe 100M Perturbation Atlas
Description: Elimusertib hydrochloride perturbation in SNU-423 cell line (Tahoe Therapeutics)
Set type: drug perturbation
Association: gene-drug perturbation associations by differential expression of gene following drug perturbation
Measurement: gene expression by RNA-seq

Increased expression (100):
SOD2, MYH9, HDAC9, IFIT2, IFIT3, RNF213, FLNA, IFIT1, PPP1R15A, LDHA, VEGFA, EEF2, PARP14, HIVEP2, HLA-E, EIF2AK2, MX1, C3, SMAD3, OAS2, SPTBN1, STAT1, FTH1, IGFN1, SAMD9,
HNRNPA1, RIGI, SERPINE1, CEP250, APLP2, SPTAN1, KYNU, OPTN, DTX3L, SP100, CFB, OAS3, RPS4X, FN1, PLIN2, NFE2L1, IFIH1, PARP9, HELZ2, RBMS3, BRD2, SCGB1D1, ATXN1, LAMC1, INTS6,
TNFAIP3, HSPA8, IFI6, EEF1G, EDIL3, GBP1, BICC1, SEPTIN9, TGFBI, TRIM22, DDX60L, APOL1, RSAD2, CRIM1, BIRC3, SQSTM1, CANX, STC2, TLE4, PLEC, ZNF608, IFITM1, ZMIZ1, ZHX2, C6orf62,
EEF1A1, PLSCR1, ATF4, GOLGB1, PLOD2, GPR176, SAMHD1, ARRDC3, MBNL2, TNIP1, RPL3, TRANK1, ZNFX1, RPS18, FLNB, ICAM1, COL6A1, NFATC2, PNPT1, RASEF, DSPP, TGM2, IFI44L, EPSTI1, RHBDF2

Decreased expression (100):
- GAPDH (glyceraldehyde-3-phosphate dehydrogenase)
- IER3 (immediate early response 3)
- CD44 (CD44 molecule (IN blood group))
- AKAP12 (A-kinase anchoring protein 12)
- TPT1 (tumor protein, translationally-controlled 1)
- ELL2 (elongation factor for RNA polymerase II 2)
- NAMPT (nicotinamide phosphoribosyltransferase)
- SPARC (secreted protein acidic and cysteine rich)
- MARCKS (myristoylated alanine rich protein kinase C substrate)
- FTL (ferritin light chain)
- GLIS3 (GLIS family zinc finger 3)
- HLA-B (major histocompatibility complex, class I, B)
- TMSB10 (thymosin beta 10)
- UGCG (UDP-glucose ceramide glucosyltransferase)
- RPS6 (ribosomal protein S6)
- DCBLD2 (discoidin, CUB and LCCL domain containing 2)
- FRMD4A (FERM domain containing 4A)
- TRIO (trio Rho guanine nucleotide exchange factor)
- EGR1 (early growth response 1)
- ITGB1 (integrin subunit beta 1)
- CDH13 (cadherin 13)
- RPS24 (ribosomal protein S24)
- GOLGA4 (golgin A4)
- ZNF292 (zinc finger protein 292)
- IQCJ-SCHIP1 (IQCJ-SCHIP1 readthrough)
- PTMA (prothymosin alpha)
- HMGA2 (high mobility group AT-hook 2)
- RPL35A (ribosomal protein L35a)
- WSB1 (WD repeat and SOCS box containing 1)
- PGK1 (phosphoglycerate kinase 1)
- SFRP1 (secreted frizzled related protein 1)
- STC1 (stanniocalcin 1)
- ATP13A3 (ATPase 13A3)
- ZMYND8 (zinc finger MYND-type containing 8)
- HSPA5 (heat shock protein family A (Hsp70) member 5)
- IGFBP3 (insulin like growth factor binding protein 3)
- PTPN12 (protein tyrosine phosphatase non-receptor type 12)
- RBM39 (RNA binding motif protein 39)
- GNAS (GNAS complex locus)
- VCAN (versican)
- ZFAND3 (zinc finger AN1-type containing 3)
- RTN4 (reticulon 4)
- PDE10A (phosphodiesterase 10A)
- MT2A (metallothionein 2A)
- NDRG1 (N-myc downstream regulated 1)
- HIF1A (hypoxia inducible factor 1 subunit alpha)
- COL1A1 (collagen type I alpha 1 chain)
- SLC38A1 (solute carrier family 38 member 1)
- HMGA1 (high mobility group AT-hook 1)
- RBPJ (recombination signal binding protein for immunoglobulin kappa J region)
- TFPI (tissue factor pathway inhibitor)
- PAPPA (pappalysin 1)
- ACTG1 (actin gamma 1)
- NPEPPS (aminopeptidase puromycin sensitive)
- AKT3 (AKT serine/threonine kinase 3)
- ABCA1 (ATP binding cassette subfamily A member 1)
- RB1CC1 (RB1 inducible coiled-coil 1)
- RAB7A (RAB7A, member RAS oncogene family)
- KMT2E (lysine methyltransferase 2E (inactive))
- RPS21 (ribosomal protein S21)
- RAI14 (retinoic acid induced 14)
- SNX9 (sorting nexin 9)
- PNRC1 (proline rich nuclear receptor coactivator 1)
- NUCKS1 (nuclear casein kinase and cyclin dependent kinase substrate 1)
- ARPC2 (actin related protein 2/3 complex subunit 2)
- ERBIN (erbb2 interacting protein)
- UBE2E2 (ubiquitin conjugating enzyme E2 E2)
- QKI (QKI, KH domain containing RNA binding)
- RPS8 (ribosomal protein S8)
- IL1RAPL1 (interleukin 1 receptor accessory protein like 1)
- OGA (O-GlcNAcase)
- PNISR (PNN interacting serine and arginine rich protein)
- FBXO11 (F-box protein 11)
- ZFP36L1 (ZFP36 like 1 zinc finger CCCH-type)
- NAV1 (neuron navigator 1)
- KDM3A (lysine demethylase 3A)
- TOP2A (DNA topoisomerase II alpha)
- SEPTIN7 (septin 7)
- RPLP0 (ribosomal protein lateral stalk subunit P0)
- KPNB1 (karyopherin subunit beta 1)
- DEK (DEK proto-oncogene)
- BTG1 (BTG anti-proliferation factor 1)
- LCORL (ligand dependent nuclear receptor corepressor like)
- BASP1 (brain abundant membrane attached signal protein 1)
- SPAG9 (sperm associated antigen 9)
- UBA6 (ubiquitin like modifier activating enzyme 6)
- NT5C2 (5'-nucleotidase, cytosolic II)
- ARHGAP5 (Rho GTPase activating protein 5)
- PTBP3 (polypyrimidine tract binding protein 3)
- RPL32 (ribosomal protein L32)
- ATRX (ATRX chromatin remodeler)
- ARFGAP3 (ARF GTPase activating protein 3)
- ARL6IP1 (ARL6 interacting reticulophagy regulator 1)
- SMURF2 (SMAD specific E3 ubiquitin protein ligase 2)
- WDR45B (WD repeat domain 45B)
- RICTOR (RPTOR independent companion of MTOR complex 2)
- ANXA2 (annexin A2)
- CLMP (CXADR like cell adhesion molecule)
- NIPBL (NIPBL cohesin loading factor)
- THOC2 (THO complex subunit 2)
